CPC004 HA1E 24H-naltrexone hydrochloride-10.0
Homo sapiens, Enrichr library LINCS L1000 Chem Pert

Set type: genes differentially expressed after treatment with a drug or compound
Resource: https://clue.io/

Up-regulated or higher (39):
ACO2, ADM, ARHGAP25, ARHGEF6, ARID5B, ATG4A, BCAR3, C11orf71, CASP1, CD55, CDK13, CDKN2A, CLCNKB, CTRL, CYP2A7, DDX10, DICER1, GNB5, HNRNPA3, IFT122, IFT74, ITGA2B, JUN, KAZN, MELK,
MLN, NOP14-AS1, NRXN2, OASL, PGRMC1, PKLR, RNMT, SLC5A6, TLE1, TRIM13, WNT7A, WSB2, XBP1, ZNF821

Down-regulated or lower (62):
ABCC6, ADCK2, ADSL, AHCYL2, AIMP2, ANKRA2, APMAP, ATOX1, ATP2A3, ATP6V1E1, BBS4, C10orf95, CAPN1, CAPNS1, CAPRIN1, CCHCR1, CCKAR, CD164, CDC14B, CDK10, CEP135, COCH, COLQ, CPNE6, DICER1,
DMAC2, ENPP1, EPM2A, FAM149B1, FAM76A, GADD45B, GAPDH, GNAQ, GPD2, GRIK1, GTF2E2, HLA-DRA, HOMER2, IGFBP1, IL27RA, ITPKC, LOC100507009, NEU2, NOLC1, NR3C1, NRF1, NUP62, PLP1, POU3F2, PTK2B,
PTPRC, RFPL2, RNASEH2A, SGCB, SLC22A1, SLC30A10, SNCA, SPPL2B, STAMBP, TENT4A, TMEM230, ZWILCH
